Organism: Mus musculus (genes given as human orthologs)
Source: ChEA3 benchmark signatures
Content: genes that go up after a single transcription factor is knocked out, knocked down or overexpressed (GEO study)

Genes (239):
AADAT, ABCB6, ABCG1, ACTN3, ADAM11, ADAMTS15, ADAMTS7, ADCY1, AGER, AGTR1, AKR1B10, ALDH1A2, ALDH1A3, AMPH, ANKRD9, AP3B2, APBA2, ARHGDIG, ARRB1, ASIC1, BEND3, BHLHE22, BMP6, BNIPL, BRIP1,
C1QTNF4, CACNA1C, CACNA1H, CACNB3, CACNG4, CALML4, CAMKV, CBLN1, CCDC162P, CCHCR1, CD79B, CD83, CDX1, CFAP69, CHST8, CKB, CLASRP, CLDN22, CLDN23, CLRN1, CLSTN2, CNMD, COL26A1, COL9A2, COTL1,
CPA5, CPEB4, CPM, CRLF1, CRLF2, CROCC, CRYBG1, CRYGS, CRYM, CSF2RA, DAPK2, DCHS1, DDX4, DENND1A, DENND4B, DEPDC7, DLEU7, DLX5, DUSP26, DUSP9, ECEL1, EMX2, ENC1, EPPIN, EPS8L1,
ESPN, EXOC3L4, EYA2, F3, FAM107A, FAM219B, FES, FGF18, FLOT2, FREM1, GALNT12, GDNF, GDPD3, GJB2, GPLD1, GSTT1, GULOP, GYPC, HGFAC, HNMT, HOOK1, HS3ST6, HSD11B2, HSPA2, IER3,
INSM1, IRX3, ISL1, ITGAL, JAKMIP3, KCNJ16, KCNQ3, KCNT1, KLF4, KRT36, LDHB, LHX1, LRSAM1, LTBP1, LYPD3, LYPD6B, MAPK13, MEGF6, METTL15, MIAT, MLXIPL, MMACHC, MYCL, MYH7, NCK2,
NCKAP5, NEUROD1, NGRN, NHERF4, NLRX1, NR2F1, NTMT2, OC90, OTX1, OTX2, OVOL1, OXCT1, PADI2, PCDH1, PCDH17, PDLIM4, PGF, PHLDA3, PIK3R5, PLEKHA4, PLPPR3, PLTP, PORCN, POU3F3, POU4F1,
PPP1R14A, PPP1R17, PPP1R27, RAB42, RASAL1, RASEF, RASL10A, RCCD1, REC8, RERG, RIPPLY3, RLBP1, RNF182, RPAP2, RUFY1, S100A13, SAMD14, SCG5, SCN5A, SCO1, SEC14L4, SEMA3D, SEMA3G, SEPTIN5, SERPING1,
SERTAD4, SFRP2, SH2D5, SHD, SHISA2, SKIL, SLC12A5, SLC18B1, SLC27A2, SLC29A4, SLC2A10, SLC2A2, SLC30A2, SLC6A7, SMARCD3, SNORD89, SORCS2, SOWAHA, SPIRE2, ST8SIA3, ST8SIA6, STAC2, SYNPO, SYT16, TACSTD2,
TEK, TEKT2, THUMPD3, TIFA, TIMP1, TMC5, TMEM139, TMEM151B, TMEM176A, TMEM176B, TMEM230, TMEM35A, TMEM40, TMEM53, TMEM74B, TMEM87A, TMEM98, TNNI3, TRAPPC10, TRIB3, TRIM66, TSLP, TSPOAP1, TSPYL3, TTC39C,
TTI2, TUBB3, TUBB4A, TUFT1, UGGT2, USH1C, VAV3, VPS37D, VWA1, WAS, WDTC1, ZCCHC12, ZGRF1, ZMYND12

Experiment: DLX5 DEFICIENCY MOUSE GSE22381 CREEDSID GENE 382 UP
